Gene set: CPC006 AGS 6H-narciclasine-10.0
Species: Homo sapiens
Database: Enrichr library LINCS L1000 Chem Pert
Set type: genes differentially expressed after treatment with a drug or compound
Resource: https://clue.io/

Up-regulated or higher (185):
HAVCR1, CAPN10, AK2, NFIB, ANGPTL2, ITIH4, GALNS, LAP3, ABCA5, ABCG4, PRCP, TMEM106C, HCFC2, ALDH7A1, BTN2A2, ANKRD10, DTNA, SERPINA6, CD52, C1orf35, ATPAF2, ACTL8, ATP2B1, HIGD1B, DYRK2,
GABRB3, ITPR1, RTCB, SYK, DNAAF2, HSPB1, PKP3, FOXC2, LSM14A, HNF4G, CENPF, PPIL2, JPT2, C11orf71, C1orf116, ATXN2L, BTD, AP1M2, MYOZ2, ADAMTS7, PWP1, RAB3GAP2, TARBP1, CFH, CLN8,
HTR5A, OXSR1, IGF1R, UBE2C, KIF5C, NOS3, UTP14A, ECH1, ADCYAP1, UBQLN2, CEP72, GZMA, HNRNPAB, SLC37A4, ITGB1, EN1, RASA1, CEP85, CIRBP, CREB3L1, ATP13A3, DDB2, ABCA6, DDIT4, HDAC6,
AASS, ODR4, DDX28, DNAH6, IFNA2, ARID5B, GRTP1, HOXD1, TBC1D1, DUSP5, EDEM3, FRY, FAM149B1, BAP1, H2BC4, AURKA, KCNF1, SH3BP5, ATG9A, AGK, CCDC59, BCAR3, NVL, GTF2E2, HIGD2A,
KIF2C, GUCA1A, CA4, CCND2, FAM174C, SPAG7, NABP1, NALF1, CARMIL1, CD44, EPB41L1, DPM2, GPR107, SORBS3, AP2S1, NSMAF, TAF4, AQP1, ANKRD6, ITGB3BP, KCNS3, CD207, MATR3, CENPS, SZRD1,
CALU, CLDN7, GCFC2, PNP, CCL25, ATP11A, PRKAG2, LAMB1, KDM5A, REG1CP, PHKB, RAC2, NPM1, FGF5, ELF5, TSKU, COPZ2, ASIC2, DKK3, ARHGAP28, BAHCC1, AKR1B1, INKA2, EGF, DSN1,
CCR9, ATAD3A, RAD50, F7, CPS1, CETN1, TAF1A, ICOS, EIF1AX, WASHC3, ARHGAP33, CHD8, CD59, VWA7, EI24, OGFOD3, ACKR4, EGFR, TLCD3A, HIC2, KCNK1, GYPA, APBA1, APBB1, CDC40,
NOX4, ABCF2, P4HTM, CA14, CCHCR1, ATP2C1, P4HA2, ANK2, PCGF2, GGA2

Down-regulated or lower (92):
- STK10 (serine/threonine kinase 10)
- BRD4 (bromodomain containing 4)
- SGF29 (SAGA complex associated factor 29)
- CACNA1S (calcium voltage-gated channel subunit alpha1 S)
- IGF2R (insulin like growth factor 2 receptor)
- PTPRK (protein tyrosine phosphatase receptor type K)
- KAZALD1 (Kazal type serine peptidase inhibitor domain 1)
- EPS8L1 (EPS8 signaling adaptor L1)
- HUS1 (HUS1 checkpoint clamp component)
- PLXNA1 (plexin A1)
- RARB (retinoic acid receptor beta)
- PNLIPRP2 (pancreatic lipase related protein 2 (gene/pseudogene))
- IL6 (interleukin 6)
- IDUA (alpha-L-iduronidase)
- NTRK2 (neurotrophic receptor tyrosine kinase 2)
- FAM135A (family with sequence similarity 135 member A)
- GRK2 (G protein-coupled receptor kinase 2)
- KIAA0319L (KIAA0319 like)
- MRM2 (mitochondrial rRNA methyltransferase 2)
- CTNNA1 (catenin alpha 1)
- GPER1 (G protein-coupled estrogen receptor 1)
- COPB2 (coat protein complex I subunit beta 2)
- ECPAS (Ecm29 proteasome adaptor and scaffold)
- GNG11 (G protein subunit gamma 11)
- RFX1 (regulatory factor X1)
- DECR2 (2,4-dienoyl-CoA reductase 2)
- NALF2 (NALCN channel auxiliary factor 2)
- IFT122 (intraflagellar transport 122)
- DHRS2 (dehydrogenase/reductase 2)
- KIF14 (kinesin family member 14)
- ADO (2-aminoethanethiol dioxygenase)
- CAMK2B (calcium/calmodulin dependent protein kinase II beta)
- SPINK2 (serine peptidase inhibitor Kazal type 2)
- RFX5 (regulatory factor X5)
- CTSE (cathepsin E)
- DMAC2L (distal membrane arm assembly component 2 like)
- APRT (adenine phosphoribosyltransferase)
- BCAT2 (branched chain amino acid transaminase 2)
- CRK (CRK proto-oncogene, adaptor protein)
- EML3 (EMAP like 3)
- ITGB3 (integrin subunit beta 3)
- FASTKD1 (FASTK mitochondrial RNA regulator 1)
- SIKE1 (suppressor of IKBKE 1)
- RPL39L (ribosomal protein L39 like)
- H2BC8 (H2B clustered histone 8)
- AP3S2 (adaptor related protein complex 3 subunit sigma 2)
- CHRNG (cholinergic receptor nicotinic gamma subunit)
- RPL18 (ribosomal protein L18)
- CRISP3 (cysteine rich secretory protein 3)
- CRY2 (cryptochrome circadian regulator 2)
- ASB8 (ankyrin repeat and SOCS box containing 8)
- PIK3C2B (phosphatidylinositol-4-phosphate 3-kinase catalytic subunit type 2 beta)
- PTK2 (protein tyrosine kinase 2)
- ATF7IP (activating transcription factor 7 interacting protein)
- PRSS23 (serine protease 23)
- FHL1 (four and a half LIM domains 1)
- DACH1 (dachshund family transcription factor 1)
- CENPC (centromere protein C)
- RETREG2 (reticulophagy regulator family member 2)
- CASP3 (caspase 3)
- EPOR (erythropoietin receptor)
- DKFZP434A062 (uncharacterized LOC26102)
- SHLD2 (shieldin complex subunit 2)
- SLC22A1 (solute carrier family 22 member 1)
- PPP1R14B (protein phosphatase 1 regulatory inhibitor subunit 14B)
- CHD3 (chromodomain helicase DNA binding protein 3)
- ACSL5 (acyl-CoA synthetase long chain family member 5)
- FAM174B (family with sequence similarity 174 member B)
- KAZN (kazrin, periplakin interacting protein)
- ATP2C1 (ATPase secretory pathway Ca2+ transporting 1)
- CD7 (CD7 molecule)
- TIMCC (TIM double twin CX3C motif chaperone)
- SLC29A1 (solute carrier family 29 member 1 (Augustine blood group))
- FLNA (filamin A)
- GNB1 (G protein subunit beta 1)
- ACOT7 (acyl-CoA thioesterase 7)
- ATP5MG (ATP synthase membrane subunit g)
- HEPH (hephaestin)
- DNAJB1 (DnaJ heat shock protein family (Hsp40) member B1)
- CRYBB1 (crystallin beta B1)
- NAV2 (neuron navigator 2)
- SPPL2B (signal peptide peptidase like 2B)
- RRP8 (ribosomal RNA processing 8)
- NR2F6 (nuclear receptor subfamily 2 group F member 6)
- FADS3 (fatty acid desaturase 3)
- MSH6 (mutS homolog 6)
- FLT1 (fms related receptor tyrosine kinase 1)
- SLC3A2 (solute carrier family 3 member 2)
- ACTL7A (actin like 7A)
- HHLA1 (HHLA1 neighbor of OC90)
- CLEC11A (C-type lectin domain containing 11A)
- HOXD11 (homeobox D11)
